Organism: Homo sapiens
Source: Enrichr library LINCS L1000 Chem Pert
Set type: genes differentially expressed after treatment with a drug or compound
Resource: https://clue.io/

Up-regulated or higher (46):
- ANOS1 (anosmin 1)
- CASP3 (caspase 3)
- COMP (cartilage oligomeric matrix protein)
- FOSL1 (FOS like 1, AP-1 transcription factor subunit)
- SESN1 (sestrin 1)
- GRAMD2B (GRAM domain containing 2B)
- SERPINF1 (serpin family F member 1)
- RPS27L (ribosomal protein S27 like)
- MAP2K5 (mitogen-activated protein kinase kinase 5)
- CDKN1A (cyclin dependent kinase inhibitor 1A)
- CRLF1 (cytokine receptor like factor 1)
- IL32 (interleukin 32)
- SERPINE1 (serpin family E member 1)
- CXCL13 (C-X-C motif chemokine ligand 13)
- HLA-DQA1 (major histocompatibility complex, class II, DQ alpha 1)
- SPARC (secreted protein acidic and cysteine rich)
- KRT17 (keratin 17)
- PLAUR (plasminogen activator, urokinase receptor)
- RGS2 (regulator of G protein signaling 2)
- APOC1 (apolipoprotein C1)
- RTN1 (reticulon 1)
- PLS3 (plastin 3)
- APOE (apolipoprotein E)
- COX7A1 (cytochrome c oxidase subunit 7A1)
- IGHMBP2 (immunoglobulin mu DNA binding protein 2)
- EIF1AY (eukaryotic translation initiation factor 1A Y-linked)
- DDX3Y (DEAD-box helicase 3 Y-linked)
- ZMAT3 (zinc finger matrin-type 3)
- GLI2 (GLI family zinc finger 2)
- TMEM45A (transmembrane protein 45A)
- BTG3 (BTG anti-proliferation factor 3)
- GEM (GTP binding protein overexpressed in skeletal muscle)
- ABHD4 (abhydrolase domain containing 4, N-acyl phospholipase B)
- SELENOP (selenoprotein P)
- RCAN1 (regulator of calcineurin 1)
- MLLT11 (MLLT11 transcription factor 7 cofactor)
- GADD45A (growth arrest and DNA damage inducible alpha)
- SNAI2 (snail family transcriptional repressor 2)
- ITM2A (integral membrane protein 2A)
- CPM (carboxypeptidase M)
- CXCL8 (C-X-C motif chemokine ligand 8)
- PRKCQ (protein kinase C theta)
- IL1R2 (interleukin 1 receptor type 2)
- SDC2 (syndecan 2)
- PTGDS (prostaglandin D2 synthase)
- P4HA2 (prolyl 4-hydroxylase subunit alpha 2)

Down-regulated or lower (40):
ACSL1 AHNAK ANGPT1 ANPEP ARID4B AUTS2 AZGP1 BEX1 CDC42EP3 CXCL14 DNAJB1 DUSP6 ENDOD1 ERBB2 ERLIN1 ESR1 FNDC3B FZD7 IFI44L IGFBP5 JADE2 KAT6B KRT19 LDOC1 LRRC17
LY6E MMP7 MT1E MXI1 MYBL1 MYC NETO2 PDGFD PDZK1 PLCB1 RPL10 SMAD3 STC2 TACSTD2 ZBTB20

Gene set: LJP006 MCF7 3H-mitoxantrone-1.11
